Organism: Homo sapiens
Source: Harmonizome dataset NIBR DRUG-seq U2OS MoA Box Gene Expression Profiles
Set type: drug perturbation
Association: gene-drug perturbation associations by differential expression of gene following drug perturbation
Measurement: gene expression by RNA-seq

Increased expression (186):
MT1E RPL37 LARP6 RPS18 SSR4 RPL19 EIF4EBP1 RPL13A TRIB3 RPLP2 RPL36 RPL38 CRELD2 MRPL13 SUN3 ATF4 BLVRB RPL7A RPL4 SPRR2D RPL35 RPL15 RPL31 TXNRD1 DDIT4
IL18 EIF1 RPSA RPS6 P4HB RPS19 RPL32 RPL28 DDOST RPL41 SDC4 EEF1D FTH1 RPL3 RPL26 MYDGF RPL12 RPL35A RACK1 CEBPB KRT34 NUPR1 C19orf33 UPP1 SELENOM
NNMT RPS4X RPS27 RPS3 FKBP2 SERF2 C12orf57 RPS8 DDIT3 PFDN5 RPL18A FTL GDF15 MTHFD2 RPS2 RPS9 RPS21 EEF1B2 RPS10 RPL11 PPIB CALR FST ETV5 RSL24D1
TPT1 RPL10A RPL22L1 COX7C RPS11 ECI1 TMEM258 NBEAL1 ERP29 RPLP0 ATP5MC2 EEF1A1 CNPY2 RPS15A SLC1A5 PCK2 AKR1A1 ASS1 RPS7 RPS15 RPL37A RPL29 BLOC1S1 RPS24 PSMG4
HSPA5 OLAH NME1-NME2 MZT2A RPL30 SNRPD2 ALKBH7 EIF3K SMDT1 MYL12A PDIA4 RPL23 RPL9 SNAPC1 PYCR1 SAMD4A CEBPG DNPH1 RCAN1 CCND2 PHB2 TSTD1 MT1X LRRC75A HDAC5
PSPH EIF3D RPS29 ZNF593 RPL18 SLC7A11 TMSB10 MT2A HAX1 RPL22 RPS5 CD63 COMT BEX2 ATRAID RPL5 IFITM3 RBCK1 DPM3 FUT1 NT5C SSR3 NDUFA3 RPS26 SERP1
NOP53 SLC3A2 MT1H NENF SPCS1 FKBP9 RPL27 POLR2G COX4I1 RPL36A-HNRNPH2 NHP2 HSP90B1 AIMP2 RPL8 ATP5ME LSM2 INHBE CHAC1 RPS12 MRPL52 C15orf61 COLEC11 RPS14 RPS25 HEBP2
GPX4 NDUFB7 TMBIM6 UXT TMA7 UBA52 NANS RPL27A CLEC4A RPS3A CSAG3

Decreased expression (169):
PMEPA1, TPM1, JPT1, KRT75, CLPTM1L, TGFBI, RRM2, MAGED1, ANXA2, REXO2, ACTG1, TPI1, EDN2, TUBB4B, POTEF, VPS72, PFDN1, DHRS2, S100A10, BMP4, HNRNPAB, MTCH1, HNRNPA2B1, TUBB, DNAJB1,
TGM2, COL1A1, HNRNPD, XRCC6, L1CAM, HSPA1A, TACC3, PDXK, LMCD1, FEN1, PGK1, PDLIM4, PSMD2, MFAP2, MYL6, ANXA5, RRP36, GSN, DNAJB2, PLEKHG3, CXCL14, MAB21L4, KDM1A, YWHAQ, NUDT16L1,
KRT81, BIRC5, DNAJA1, DNAJC8, PRDX1, ADGRG1, GLS2, S100A2, CPA4, EZR, HSP90AB1, WNT11, GADD45B, CENPF, MYH9, PPM1G, TFDP1, DNAJC5, NONO, JPT2, TUBA1B, LYPD1, LOC112694756, SLC2A1, LACTB,
CLTA, CALB2, DNMT1, DEF8, CCT7, EIF2S1, CDCA2, FSCN1, LOC102724023, KCNJ3, CHD4, PKM, RHOBTB3, C6orf15, UBE2C, HAUS8, TBCD, KIF20A, BMS1, KRT17, METRNL, COL16A1, VCP, PPME1, TAGLN,
KIFC1, AURKA, TMSB4X, NES, CNN3, ENO1, PPP1R13L, MARCKSL1, SF3B4, CENPM, TUBG1, ATOX1, PDZD2, SFPQ, EFTUD2, DENR, EIF3B, ZNF207, FSTL1, PDLIM7, SERTAD4, KRT8, FUS, CBX1, KPNB1,
SRSF3, NEK6, HSPB1, HAPLN1, NEFL, LDHA, RBM10, CSTB, SYNPO, KLK6, NEDD8, CLIC3, CRYAB, PPP4C, SLC12A7, CLDN4, SMARCD1, CAP1, CLU, SAFB, SLC22A17, GINS2, HNRNPC, HJURP, HDGFL2,
HIRIP3, TRIM28, PDLIM1, SMAD7, SOX4, TELO2, CCNE1, RAB7A, PRC1, RHOA, KHDRBS1, POLR1A, AKAP8, NPPB, TRIM3, ILF2, DOCK2, TUBB2A, SMARCB1

Gene list: BC-01-JL64_1uM
Dose=1uM, Calcimycin (Novartis, 11957499)
Link: https://pubchem.ncbi.nlm.nih.gov/compound/11957499
